Organism: Homo sapiens
Source: Enrichr library LINCS L1000 Chem Pert Consensus Sigs
Set type: genes differentially expressed after treatment with a drug or compound
Resource: https://maayanlab.cloud/sigcom-lincs/#/Download

Up-regulated or higher (248):
MYRF, ITM2C, PRKACB, QPRT, PLXND1, APOA1, C1QBP, SCG5, COG7, PTP4A3, TENM3, KEAP1, MDK, IGF2BP3, SON, CST3, FMO1, LPAR6, TCTA, RAP2A, CX3CR1, TENT5A, EPHB2, BPHL, NR2F2,
GNG11, CCNB2, SCG2, TGFBR3, THSD7A, HACD3, RRS1, JAM3, SRPX, ASPM, TCAF1, PBK, MRPS2, NID1, GPC3, UGCG, ADGRL2, CKS2, CLU, LAMA4, USP11, CLSTN1, DSE, ANXA6, PFKL,
MAN1A1, LAMB1, GPI, AUTS2, IL6ST, VWF, GSTM3, WNT5A, SERINC5, STC1, TRIM28, KDM3A, EIF4G1, PIP4K2B, RRAGD, UBE2S, IGFBP2, DLK1, PUF60, RPS4Y1, FUT8, ATP2A3, IL1R1, COL6A2, USP13,
PRB1, ZNF516, RNASET2, EIF2AK3, COL4A2, LANCL2, TMEM243, SUV39H1, TEX10, TFPI, SERPINA5, KCTD12, EFNB3, DDX10, SNX17, RAB40B, PLA2G2A, METRN, RPS5, CIAPIN1, HSPA2, CNPY3, SRC, CD14, EDNRA,
CPE, NCAM1, EFHD1, STK10, PNKP, MAGEH1, OLFM1, FERMT2, FCGBP, RAB14, SELE, DNMT1, RNF167, NRCAM, OPN3, WWTR1, PLPP3, AZGP1, TFF1, TFPI2, PSRC1, KIF14, KAZN, COL18A1, SLC2A10,
FRZB, SCML1, GOLGA2, TPST1, RHOBTB3, TMT1A, SNAI2, PMPCA, POU4F1, NID2, PPP2R5E, CNOT4, UGT2B28, TGFBI, PRMT1, ARL6IP1, ABAT, FBXO5, ID4, IFI16, ASRGL1, UCP2, EXOSC4, MCCC2, CD200,
TLE4, RRM2, COL15A1, HBB, TDO2, HMOX1, PTN, CYBA, GREB1, WIPF1, SFRP1, PAK2, CLDN3, TM9SF3, CADM1, BCHE, HOMER1, EIF5, UCHL1, BEX1, KLK5, PEG3, MAPK1IP1L, SLC25A13, GNG7,
CD93, DIRAS3, KLHL9, STUB1, TIMM9, RPIA, RCAN1, CXCL3, AKAP12, TBC1D9, BAZ1A, ZNF91, F2RL1, ID3, CORO1A, PLLP, ELOVL2, GPM6B, MGP, GATM, DHRS2, U2AF1, REEP1, AP5M1, IGF1R,
VCAM1, SPRY2, CCNA2, LASP1, MRTFB, IGF1, CDC25B, HSD11B2, NAV3, COTL1, SLC27A3, AGPAT5, SOX17, SKAP2, SMAD1, CX3CL1, RBP4, OLFML3, MATN2, SPRY4, COL9A3, BCAS1, G3BP1, CA2, EFNB2,
GLDC, SCGB2A2, TRH, IGFBP5, MSX1, SPEN, PDZRN3, PAK4, COLEC12, CTSC, CDC25A, APOD, FGF18, THBS4, KIAA0513, MAGED2, TCFL5, PLOD2, MS4A6A, HMGCS2, JMJD6, SCRN1, GAMT

Down-regulated or lower (247):
XK, CARD10, TAGLN, MAB21L2, PPL, ANOS1, ORM1, KRT2, CYP3A4, ZBTB18, OPHN1, OAT, TST, XCL1, FGFBP1, JCHAIN, THAP11, SDC4, PDE4A, GREM1, TOB1, SEL1L3, SMCO4, MOXD1, EPS8L2,
AQP3, CEACAM6, KRT17, REG1A, ATF3, TPSAB1, RRM1, SRD5A1, ADAMDEC1, BPIFA1, CD9, CPB1, GSDMB, TUFT1, PSME2, DCUN1D4, ACADM, DNAJB4, GZMK, MTMR11, SP140L, TP63, HOPX, DNAJB1, MCOLN1,
ARFGAP3, SLC75A1, CXCL10, FSTL1, TCTN2, SERPINB5, SIK1, NFATC3, CAV1, DHRS9, TPM2, GRB7, FGG, IFNAR1, PGGHG, SERPINB4, PHLDA2, VNN1, CCN5, GPRC5A, CCL18, LPL, POSTN, BIRC3, DSP,
TMPRSS3, PIM1, NXT2, CASP2, AHNAK2, PTGS2, ENO2, MEFV, CD44, SFTPB, FMO3, RGCC, DAAM2, PCSK6, SCEL, GSTA1, BEX3, CLNS1A, CSTA, MS4A1, KLRB1, MFGE8, POLR1D, RASGRP1, CIB1,
TSPO, EMC2, ZBED2, ACP6, SPINK5, IFITM2, EREG, MXRA7, PRKAA1, RBM41, JOSD1, RBKS, MICAL2, ACSL3, RGS1, CYB5A, DSTN, LMNA, NAE1, IL15, ADCY2, SERPINE1, KRT7, CA9, TRIM16,
CHPT1, HPRT1, PKP1, ADH1B, PLN, BHLHE41, SPRR1B, TRIM2, LTBP1, NNMT, SERPINB3, CRABP2, EGLN3, MMP7, AKR7A2, TMEM158, CRELD2, ACOT9, ACD, SFN, C4BPA, KRT6A, IFITM3, TM4SF1, SIRPA,
AZU1, IPO13, RRAS2, CENPE, HPGD, DSG3, SPINK2, IDO1, HSPBAP1, PAK1, S100A9, TES, TRIM29, NDUFS6, TLR4, KIAA0930, TMEM123, ASNS, TAGLN2, AAMDC, TUBA1A, S100A8, GALNT6, POLR2L, PLS3,
CAST, CHN1, RRP8, SDS, CP, ZDHHC6, MEIS1, SPINK1, KRT16, STXBP2, SFTPA2, TGFA, MT1X, LMOD1, KRT1, CHI3L1, STK39, PDE4D, SPRR1A, CFB, PERP, ABLIM1, TRAF5, PARVB, DAZAP2,
TM4SF4, MAGEA3, KRT6B, AVPI1, TREM1, TCEAL9, S100A14, DNAJC10, AMIGO2, ASPN, LYPLA1, CXCL14, CCL5, SRGN, TXNDC9, CEMIP, TPSB2, VAMP2, TSC22D3, CRHBP, ENAH, S100A2, GCNT3, PRELP, CHP1,
BGN, TM4SF20, THBS2, HIKESHI, NMU, IFITM1, SPRR3, IL1RN, CD84, TRPS1, CPA3, PPP1R3C, MTERF3, OPTN, SUPV3L1, GRAMD2B, KAT2B, RECQL, MALL, UTP14A, CAVIN3, TMC5

Set: Hydroquinidine
